Gene list: CRCGN015_MCF10A.TP53.M_24H:L19
Species: Homo sapiens
Database: Harmonizome dataset Carcinogenome Chemical Perturbation Carcinogenicity Signatures
Description: 3,3'-dichlorobenzidine 96.79 um perturbation at 24 h in MCF10A.TP53.M (Carcinogenome)
Set type: small molecule perturbation
Association: gene-small molecule perturbation associations by differential expression of gene following small molecule perturbation
Measurement: gene expression by L1000 assay

Increased expression (705):
LOC122526780, SSBP2, SLC1A4, SLC5A6, PCK2, SMIM40, NUCB2, GRB7, LGMN, FCHO1, RAP1GAP, MMP9, NVL, TPD52L2, ITFG1, NFKBIE, R3HCC1L, DEPDC5, SNX27, SLC25A13, FICD, CHN1, ARRB2, BMP4, TIMP2,
TMEM74B, ALAS1, CLEC5A, BUB1B, SWAP70, CHAMP1, CHRNA9, BRD7, NOL3, FZD1, RALA, MCTP1, TAF4B, TRAPPC6A, GPATCH2L, H2BC21, ADRM1, LGALS9C, CYB5R5, IFNAR1, FBXL12, WDR46, ADM, FCN1, TRMT1L,
STX4, ARL4C, CPSF7, H2BC12, DNMT3A, THBS3, SEMA3G, CRNKL1, SPATA7, ZFP69B, CELSR2, SH3BP5, RBM41, C5, SLC6A12, TREML2, PLA2G4A, SCGB2A1, CRTAC1, IL1B, TERT, CSF1, ZNF354A, ZNF778, CDKN2AIP,
CADM1, RHEX, DEDD, MAPK7, H2BC9, CHAC1, SH2B3, CX3CL1, EMSY, TOPBP1, ANGPTL2, RAI14, IKBKE, ZFAND3, SLC6A9, DHX16, GAL3ST1, GRIN2A, PTK2B, MEF2D, MGRN1, SMC6, C5AR1, SUPV3L1, H1-2,
POLR3C, E4F1, NHEJ1, SCN3A, GTPBP2, FMO1, SYK, CIAO3, SIRPA, SLC6A3, SLC37A1, CSPP1, PPP1R13B, ZFYVE9, RABEP1, CD79B, TMEM158, SERHL2, LRRK1, RASA2, BCL7A, SAGE1, MAST3, WDR7, KCNMB1,
ATF3, ZNF227, AMPD2, MORC2, RCBTB2, ERN1, MARK3, MYL9, THUMPD2, HTATSF1, FCAR, DUSP8, DNAJC17, CBX4, ZNF682, MMP2, ZNF318, KIAA0930, OTUB2, KNTC1, GSE1, MSH2, PMM2, SSBP3, GSDME,
LIN28A, THOC1, CPLANE1, GUCY1A1, TULP3, TXLNG, SOX13, SLC15A3, ZNF154, CXCL2, VAC14, INSM1, KDM6B, RNF25, PLPP3, ARHGAP8, HTRA1, ZIC3, PIK3CA, FANCE, RAD54L, FAM20B, FOS, DYRK3, SHC1,
CRLF2, BPI, RNF115, ZNF701, TENT4A, CBX7, MEF2B, ATP7A, ARID5B, EGF, DNMT1, KLF1, CNTFR, INA, CNTNAP3B, HYOU1, TNFRSF11A, RFNG, ARHGEF38, RFTN1, SCMH1, DCSTAMP, TAF1B, RASL10A, PRSS16,
CAMK2N1, VEGFA, PRKCQ, NTF3, KIT, PRR14, ABCD1, CHST2, NFATC4, PPIB, TTLL4, ICAM1, TBXA2R, ZKSCAN3, DENND2D, G0S2, CHST15, ABCF1, IPO13, CORO1A, ANKRD44, PAX8, GPR63, PLEKHO1, NIT1,
BLNK, TRABD, TSPO2, MMP1, JUN, GGTLC1, ELL3, P2RX4, SARS1, MRM1, HECTD3, DIPK1A, PMS2, RBM8A, MMP24, ARMCX5-GPRASP2, PCOLCE2, PDE1B, CEACAM8, ADGRA2, TAF1A, HMHB1, ARMCX4, PRSS23, EEF1AKMT3,
IER3, SAMD4B, CDC42BPA, SETD6, GDPD3, PEA15, MEST, GPR176, UCMA, ARHGAP28, ORAI2, WEE1, CBFA2T3, CEP162, BYSL, LHX3, ZC3H12A, SLC28A3, TAF1, GMPR, NLGN1, ADM2, RPGRIP1L, SLC1A6, ZNF155,
PILRA, NALF2, CPSF4, MTCL1, GFOD2, UGDH, POU5F1, PRICKLE3, FUT1, MIMS2, NIPSNAP3B, YOD1, NUAK2, IGFBP3, ZNF10, HOOK3, CD2AP, SALL1, GPR27, N4BP3, PRDM14, ZNF141, ENPEP, STIMATE, SLC5A2,
ZFYVE26, ACTL8, FPGT, RAG2, CBX2, EML1, PTHLH, ARHGDIA, FYN, RTN2, ZBTB44, ZNF343, GID4, BTBD8, CERK, PELI1, NINL, WWC2, ZNF667, H2BC17, BRWD1, NTSR1, PHKG2, CTSD, SORCS3,
SLC22A11, PCLO, PRDM10, ROCK2, DOCK4, RHCE, MGLL, EXO5, PRODH, CALCR, HSF1, TUFT1, SERPINB10, ADGRG3, SNTB2, NOTCH1, BARX1, ZMIZ1, NUAK1, CDIP1, H2BC4, CUEDC1, CDKN2C, LOC102723996, SCGB2A2,
MECP2, KCNN3, TSHB, CCDC177, CIRSR, ABCA1, OSBPL2, CRABP2, CRIPTO3, FOXL2, TDP2, PVRIG, KLF11, SEZ6L2, EHD2, UVRAG, TRIM10, LSM14B, LATS1, PCDHB1, SDC2, SP4, BAMBI, PTK7, RHAG,
SCN2A, NCF4, RIC8A, GUCY2F, KCTD15, TRIB1, SCGB1D2, ZNF232, ZSCAN26, TRANK1, GDAP2, ACKR3, FAM234B, ASAP2, HPSE2, TMA16, TMEM143, KCNC1, TRHDE, ADAM2, ZNF442, GDF3, PTGER2, SCG5, JHY,
TRIM56, GSDMB, EGR4, VNN2, LYN, NANOG, CHEK1, HBZ, MPC2, POU2F1, DFFA, ADORA2A, TRPC6, NDUFAF7, FILIP1L, PPOX, RUBCN, INHBB, ACVRL1, PRELID3A, EPHB1, ZNF345, CLDN14, MREG, EDEM1,
TREX2, TP73, RAPGEF1, TULP1, TCIRG1, PADI2, AIPL1, CXCL3, ZNF136, ZKSCAN8, HMGA1, CAMSAP2, CRELD2, CIDEC, PTCD2, ZNF93, SCARF1, SHOX2, ST3GAL2, WDR26, GJA3, STK38, DZANK1, FMNL1, SLC22A4,
EMX1, SELENBP1, ZNF480, H2AC19, SOX2, EFHD1, KCND1, TNF, MAP4K2, OR1E1, GSTM4, SEPTIN5, MMRN2, ZNF225, CA5B, ARSJ, STK10, RAP1A, TRPA1, RASAL1, PDE8B, DRP2, PDE12, IL37, WASHC5,
MT-ND5, CPE, MEIS2, H2BC3, SMARCD1, CRISP3, DEGS1, EDC3, E2F1, UBE2O, PDE6H, RECK, KIZ, CCN5, CYBB, YEATS2, NABP1, GJD3, TESK1, BICD1, SNAP29, MYBL1, EPAS1, TNIP1, ARHGEF9,
TLN1, FFAR1, TBC1D22B, ARHGEF28, NPY4R2, ABHD6, DAZL, MIURF, MAP3K11, BICDL1, RBFOX2, UBE2Q1, TGFB3, HSF4, ZNF195, MKS1, PFKFB3, LRRC14, GPRC5D, ZNF804A, RHBDL1, SOCS2, TMEM268, ALMS1, PLA2G4C,
ZNF34, PDE2A, RBM12B, PLCXD1, RNF40, SPDEF, RFX3, IL9R, GCNT4, SLC8A2, ARPP21, NRSN2, MRPL4, IQCB1, ARFRP1, FBXO28, DEPP1, BCAS4, MAGI2, GPR21, PPP5C, NALF1, ELL, TCL1A, HELLS,
GFI1B, PTTG2, GDAP1, COG7, DHX57, CCKAR, EMC2, EIF3CL, PRMT7, KATNIP, CNNM4, WFS1, OR1A2, COL7A1, SIX3, ZC2HC1A, TRPC4, HROB, LAP3, CSRNP3, OBSCN, SRY, GNB3, TRIM2, SOX3,
RARG, ZNF221, TDRD3, MAU2, GATA3, KLHDC3, OR2H1, HHLA1, WDHD1, NMBR, NT5E, TNFRSF21, RAB43, DENND2B, ATP2A3, WASF1, SPRED2, RNF44, MILR1, ROBO1, PLXDC1, PRUNE2, MC1R, UEVLD, DNTT,
TEDC2, CST1, MOCS1, ZNF550, OR2B6, ZNF532, ACO2, WDR19, HILPDA, CNTN1, TCF20, ATOSB, TBCEL, FAIM, PCDHB6, PSG5, DDX10, CLTCL1, CYP27B1, KCNA1, GDI1, FGFR4, CCRL2, RMC1, MTOR,
TOP3B, ATAD5, LUZP4, SIGLEC9, NDST2, ZNF668, SLC12A1, GNA13, MCHR1, BDKRB2, SBF1, SNAPC4, FRMPD4, RAP2A, ZBED8, ZNF514, KLHL18, GRAMD4, RANBP10, KIAA0513, ADAM9, TM6SF1, NXPH3, EPS15L1, MEAK7,
NPHP1, DHX38, EPB41, H2AC6, VARS1, ADAP2, SMARCB1, DEFA3, EDN1, KANSL1L, SEMA4A, F2RL2, DNAJB5, NEUROD1, INPP5K, BPGM, BCL2L11, NLGN4Y, ZNF549, ST8SIA3, CHRM5, PAPSS2, RUBCNL, SYN1, JRK,
PTPN7, CHST1, ZNF175, KRT83, MTAP, TAGLN3, PCMTD2, CD83, PPP1R16B, METTL4, TFDP3, ISG20, KISS1, PREB, DUS4L, RGCC, COL9A2, PPP2R3B, PKD2L1, PRKCI, SNX13, KCTD20, CASS4, NID1, CNTN5,
UCP1, ALKBH1, BMP8B, MMP15, MMP8

Decreased expression (406):
ANKRD10, ADI1, CD320, GOLT1B, CCNB1, YME1L1, PCCB, PSMG1, PGM1, CAB39, MAD2L1, PCBD1, COMMD3-BMI1, HSPA1A, CDK7, CCNB2, PSME1, KHDC4, NEDD8, FIS1, INPP4B, NPC2, HEATR1, MRPS33, BACE2,
GLOD4, PPIC, DNAJC15, MRPS16, GRWD1, NNT, EZH2, LSM5, IARS2, YTHDF2, RPA3, HDAC2, IFITM2, ARL6IP5, SUCLG2, POLR2H, ANO10, ANXA7, RTRAF, GALE, UQCRQ, GTF2H5, CNIH1, DNAJB1, RPL36,
CHMP6, ATP5F1C, ABI1, CCDC92, COX7A2, ZNHIT3, GTF2A2, OLA1, SRPRB, LAGE3, NDUFA1, NLRP2B, INPP1, UBE2C, MRPL3, MGST2, SPCS1, CKS2, TAF9, SKIC2, CDK1, SEMA4D, PDSS1, PPA2, SRFBP1,
ACAA1, TP53RK, CYB561D2, PSMD10, WDR37, TMED1, ASCC3, MNAT1, TRIAP1, B2M, SNX11, NDUFB2, SELENOF, STMN1, GGH, CDKN3, TMEM14B, IDI1, CCL18, NPR2, NIT2, PSMA3, DLGAP5, RWDD1, IPCEF1,
CARS2, CLDN1, EVL, MRPS22, SSBP1, MRPL12, OXSM, ATP6V0B, RPS27L, CDC42SE1, MAGED1, CCNC, PPP2R3C, GMDS, RPL39L, AKR7A2, HDAC1, UBP1, SNX6, TXNDC9, RHOA, SLC25A46, CMC2, PPP1R8, CDC42,
TMEM258, LEMD3, CMTM6, P4HTM, ATP6V0E2, HSPB1, BMAL2, TFB2M, PNKP, RNASE7, DDB2, ATP5MC1, ADO, DCXR, ING1, ORMDL2, SNRPG, FBXO7, RPL27, RPLP1, SEC23A, EAPP, SLIRP, LDHD, CARMIL1,
NME4, MAP3K4, SESN1, CCR7, WDR83OS, HSD17B12, BAG2, TAC4, CKAP5, PYROXD1, DNM1L, HSPE1, TMEM147, CDC123, RTCB, DOLK, CNPY2, THAP11, PDCD6IP, ATRAID, NPY, COX17, HACD2, KBTBD2, THAP12,
ASAH1, CD151, RPL30, EIF3I, RPS3A, RPS27, COMMD3, RPL41, CCL21, RPS10, CEBPA, HSPA14, LSM3, DYNLRB1, DCK, CRYL1, PRPF18, SMIM10L1, TSPYL1, RPL32, ARHGAP10, JPT1, RPS18, PRKCZ, CBX3,
RETREG3, RPS11, PTOV1, TOP2A, MZT2B, TSPAN6, ZMYND11, RPL23A, CLDND1, TPT1, PAFAH1B3, GCSH, RHEB, MT1X, IFITM3, PITRM1, UBA3, TMBIM6, LARP4, CDCA3, NDUFB1, LYPLA1, NIP7, REEP4, SEC11A,
TACC3, UQCR10, ARGLU1, WFDC2, ID2, LYRM4, SS18L2, RPS15A, KCNK1, YTHDF3, SRSF9, MGST3, RPL9, PFKP, PLAC8, DPY19L1, CH25H, SNX4, NDUFC1, COMMD8, ARL5A, MRPL33, ERGIC2, ATP5MC3, ANP32E,
MT1E, RPS29, EEF1A1, NDUFA3, TOMM6, ELOVL6, R3HCC1, YAF2, BORCS8, TMEM126B, PCDHB16, HINT1, GLB1, ATP5IF1, FKBP3, POLR2G, TOP2B, ZNF410, ATP5ME, LBR, TRPC4AP, ADH5, WDR6, OXA1L, COPZ1,
UQCC1, UQCR11, MYC, TMEM222, HLA-DRB3, GMFB, SSNA1, MRPL42, MEMO1, STAM, EMID1, RPL34, CCL13, AKR1B1, ALG5, MKRN2, SNRPF, B4GAT1, RACGAP1, OTUD3, SF3B5, MAN2A2, TSPAN1, SP8, S100A2,
HACD1, SEC16A, EMC7, TBCA, UBE2V2, S100A10, EDF1, KANSL2, DPY19L4, PMF1-BGLAP, ITCH, PSMG2, TIMM13, DERA, JTB, EI24, CCNA2, SERPINB6, FLVCR2, NDUFC2, INTS13, UBL5, PRCP, PLOD1, VAT1,
SLC46A3, PRC1, PSMA4, CDCA4, MTPAP, COQ2, MS4A6A, HOXA5, STK25, RPS13, IQGAP2, CCT7, GOLM1, KRT10, ITK, MCTS1, VMP1, AKAP7, CHPT1, SQOR, ANXA2, PAQR6, RPL21, RYK, THOC7,
CHCHD2, SEC61A1, COQ3, RPP30, ETNK1, KIF14, EFHD2, CENPN, LINC02762, CGRRF1, TRIP12, ACTG1, ATP5F1E, TTK, RPS4X, CDC20, CCDC90B, PIGF, SLC50A1, MED21, SAR1B, PSMB5, SACM1L, SORBS3, CLTC,
MRPS35, DPM1, ADGRE1, SSR1, GMPR2, MPC1, DDOST, CCT4, ARF5, FSTL3, MT1H, MED4, DMAC2L, PHF11, TRAM1, SNRPE, ADGRE5, CCNB1IP1, FOXO4, S100B, CHIC2, PALS1, CIB1, SDHAF3, LSM1,
NANS, MZT2A, POP5, NSA2, IBTK, LGALS1
